CRCGN014_HEPG2_3H:B22
Homo sapiens, Harmonizome dataset Carcinogenome Chemical Perturbation Carcinogenicity Signatures

o-aminoazotoluene 40.0 um perturbation at 3 h in HEPG2 (Carcinogenome)

Set type: small molecule perturbation
Association: gene-small molecule perturbation associations by differential expression of gene following small molecule perturbation
Measurement: gene expression by L1000 assay

Increased expression (40):
- DDIT4 (DNA damage inducible transcript 4)
- KIFBP (kinesin family binding protein)
- GNAI1 (G protein subunit alpha i1)
- PCK2 (phosphoenolpyruvate carboxykinase 2, mitochondrial)
- SFTPB (surfactant protein B)
- UBQLN2 (ubiquilin 2)
- TRIB3 (tribbles pseudokinase 3)
- EVL (Enah/Vasp-like)
- MYC (MYC proto-oncogene, bHLH transcription factor)
- TIAM1 (TIAM Rac1 associated GEF 1)
- ADGRE5 (adhesion G protein-coupled receptor E5)
- RPP38 (ribonuclease P/MRP subunit p38)
- ABCC5 (ATP binding cassette subfamily C member 5)
- AARS1 (alanyl-tRNA synthetase 1)
- MTHFD2 (methylenetetrahydrofolate dehydrogenase (NADP+ dependent) 2, methenyltetrahydrofolate cyclohydrolase)
- MELK (maternal embryonic leucine zipper kinase)
- IKZF1 (IKAROS family zinc finger 1)
- CYCS (cytochrome c, somatic)
- C5 (complement C5)
- SNX7 (sorting nexin 7)
- GOLT1B (golgi transport 1B)
- GADD45A (growth arrest and DNA damage inducible alpha)
- CDKN1B (cyclin dependent kinase inhibitor 1B)
- NFKBIA (NFKB inhibitor alpha)
- CSK (C-terminal Src kinase)
- FNTA (farnesyltransferase, CAAX box, subunit alpha)
- ZNF589 (zinc finger protein 589)
- PTK2 (protein tyrosine kinase 2)
- RELB (RELB proto-oncogene, NF-kB subunit)
- MAST2 (microtubule associated serine/threonine kinase 2)
- GSTZ1 (glutathione S-transferase zeta 1)
- TLK2 (tousled like kinase 2)
- CARS1 (cysteinyl-tRNA synthetase 1)
- STIMATE (STIM activating enhancer)
- LOC128125814 (uncharacterized LOC128125814)
- DIPK1A (divergent protein kinase domain 1A)
- HERPUD1 (homocysteine inducible ER protein with ubiquitin like domain 1)
- KDM3A (lysine demethylase 3A)
- CGRRF1 (cell growth regulator with ring finger domain 1)
- ZBTB35 (zinc finger and BTB domain containing 35)

Decreased expression (29):
- LDHD (lactate dehydrogenase D)
- ZNF586 (zinc finger protein 586)
- FASTKD5 (FASTK mitochondrial RNA regulator 5)
- CD320 (CD320 molecule)
- LOC124907782 (dual specificity protein phosphatase 22)
- GRWD1 (glutamate rich WD repeat containing 1)
- CNDP2 (carnosine dipeptidase 2)
- HMGCS1 (3-hydroxy-3-methylglutaryl-CoA synthase 1)
- MRPS2 (mitochondrial ribosomal protein S2)
- PRPF4 (pre-mRNA splicing tri-snRNP complex factor PRPF4)
- PSRC1 (proline and serine rich coiled-coil 1)
- IARS2 (isoleucyl-tRNA synthetase 2, mitochondrial)
- PARP2 (poly(ADP-ribose) polymerase 2)
- NR2F6 (nuclear receptor subfamily 2 group F member 6)
- B4GAT1 (beta-1,4-glucuronyltransferase 1)
- TUBB6 (tubulin beta 6 class V)
- CDK1 (cyclin dependent kinase 1)
- UBE2C (ubiquitin conjugating enzyme E2 C)
- WASHC4 (WASH complex subunit 4)
- MAP4K4 (mitogen-activated protein kinase kinase kinase kinase 4)
- ALDOC (aldolase, fructose-bisphosphate C)
- PLEKHJ1 (pleckstrin homology domain containing J1)
- KPTN (kaptin, actin binding protein)
- MSANTD2 (Myb/SANT DNA binding domain containing 2)
- GTPBP8 (GTP binding protein 8)
- AZGP1 (alpha-2-glycoprotein 1, zinc-binding)
- RRP12 (ribosomal RNA processing 12 homolog)
- FMNL3 (formin like 3)
- PRKCD (protein kinase C delta)
